Gene list: Gemfibrozil_LS 180
Species: Homo sapiens
Database: Harmonizome dataset Tahoe Therapeutics Tahoe 100M Perturbation Atlas
Description: Gemfibrozil perturbation in LS 180 cell line (Tahoe Therapeutics)
Set type: drug perturbation
Association: gene-drug perturbation associations by differential expression of gene following drug perturbation
Measurement: gene expression by RNA-seq

Increased expression (100):
HSP90B1 CD55 HSPA5 SLC12A2 LMO7 AREG HSP90AA1 KLF5 SLC38A2 SOX9 HNRNPA2B1 CD46 ITGA2 SERPINB1 MACF1 MED13 EPS8 ITGA6 LGR4 ASPH LOC102724023 ATP2B1 PABPC1 CD44 SLCO1B3
NFAT5 PDIA4 MYO1E RNF145 SLC7A11 CADPS ARHGAP26 TNS4 PELI1 PDZD8 PPP3CA HSP90AB1 CTNND1 CEMIP2 VMP1 EXT1 AKAP13 CEMIP ECT2 RNF43 HIVEP2 CENPF USP53 NUCKS1 PTBP3
RBM39 TCF7L2 HSPD1 RAB10 NAP1L1 STT3B WAC UBE2H SON LRCH1 POF1B CAB39 ROCK2 ITGB1 VCL TANC1 RPLP0 TRA2A NOSTRIN MYO5B PDLIM5 SMAD2 FBXW7 LAMA4 DNAJC1
PERP NR4A2 TMBIM6 LRRC1 NEBL AP2B1 PPP2R2A BCLAF1 GAPDH IER3 SRRM1 CCNL1 CSNK1A1 CHD1 ANKRD17 SPAG9 THOC2 CALR TBC1D8 DNAJC3 MYO10 CNOT2 UBA6 EREG CNOT1

Decreased expression (100):
- RPS6 (ribosomal protein S6)
- NPSR1 (neuropeptide S receptor 1)
- TMSB10 (thymosin beta 10)
- AGAP1 (ArfGAP with GTPase domain, ankyrin repeat and PH domain 1)
- AHNAK (AHNAK nucleoprotein)
- PTMA (prothymosin alpha)
- P4HA1 (prolyl 4-hydroxylase subunit alpha 1)
- MUC6 (mucin 6, oligomeric mucus/gel-forming (gene/pseudogene))
- MUC5AC (mucin 5AC, oligomeric mucus/gel-forming)
- RPL35A (ribosomal protein L35a)
- PIGR (polymeric immunoglobulin receptor)
- RPL31 (ribosomal protein L31)
- LOC112694756 (uncharaterized LOC112694756)
- BACE2 (beta-secretase 2)
- FTL (ferritin light chain)
- RPS8 (ribosomal protein S8)
- EEF1A1 (eukaryotic translation elongation factor 1 alpha 1)
- ISG15 (ISG15 ubiquitin like modifier)
- TPT1 (tumor protein, translationally-controlled 1)
- ESYT2 (extended synaptotagmin 2)
- EIF1 (eukaryotic translation initiation factor 1)
- ATP1B1 (ATPase Na+/K+ transporting subunit beta 1)
- RPS13 (ribosomal protein S13)
- RPLP2 (ribosomal protein lateral stalk subunit P2)
- TMSB4X (thymosin beta 4 X-linked)
- GBE1 (1,4-alpha-glucan branching enzyme 1)
- SPTBN1 (spectrin beta, non-erythrocytic 1)
- RPL19 (ribosomal protein L19)
- ONECUT3 (one cut homeobox 3)
- ANXA2 (annexin A2)
- RPL3 (ribosomal protein L3)
- RPL34 (ribosomal protein L34)
- CCSER1 (coiled-coil serine rich protein 1)
- RPS29 (ribosomal protein S29)
- HSPA8 (heat shock protein family A (Hsp70) member 8)
- RPS19 (ribosomal protein S19)
- RPS23 (ribosomal protein S23)
- NFIA (nuclear factor I A)
- RPLP1 (ribosomal protein lateral stalk subunit P1)
- KRT18 (keratin 18)
- RPL38 (ribosomal protein L38)
- RPL13A (ribosomal protein L13a)
- RPS27 (ribosomal protein S27)
- GMDS (GDP-mannose 4,6-dehydratase)
- PKM (pyruvate kinase M1/2)
- GREB1L (GREB1 like retinoic acid receptor coactivator)
- IMMP2L (inner mitochondrial membrane peptidase subunit 2)
- RPL7A (ribosomal protein L7a)
- TFF1 (trefoil factor 1)
- GRIN2B (glutamate ionotropic receptor NMDA type subunit 2B)
- RIN2 (Ras and Rab interactor 2)
- KDM4B (lysine demethylase 4B)
- SERPINE2 (serpin family E member 2)
- ITGB4 (integrin subunit beta 4)
- ARHGAP6 (Rho GTPase activating protein 6)
- GOLGA4 (golgin A4)
- RPL4 (ribosomal protein L4)
- S100A6 (S100 calcium binding protein A6)
- PATJ (PATJ crumbs cell polarity complex component)
- PDXK (pyridoxal kinase)
- MUC5B (mucin 5B, oligomeric mucus/gel-forming)
- ERC2 (ELKS/RAB6-interacting/CAST family member 2)
- IGF2BP2 (insulin like growth factor 2 mRNA binding protein 2)
- RPS25 (ribosomal protein S25)
- EZR (ezrin)
- FAM13A (family with sequence similarity 13 member A)
- RPL36 (ribosomal protein L36)
- RPS16 (ribosomal protein S16)
- RPL37 (ribosomal protein L37)
- RPS20 (ribosomal protein S20)
- TAS2R14 (taste 2 receptor member 14)
- SLC35F3 (solute carrier family 35 member F3)
- NUPR1 (nuclear protein 1, transcriptional regulator)
- MAML2 (mastermind like transcriptional coactivator 2)
- KRT8 (keratin 8)
- RALGPS2 (Ral GEF with PH domain and SH3 binding motif 2)
- NEDD9 (neural precursor cell expressed, developmentally down-regulated 9)
- RPL36A (ribosomal protein L36a)
- LMNA (lamin A/C)
- RPL11 (ribosomal protein L11)
- ERO1A (endoplasmic reticulum oxidoreductase 1 alpha)
- RPS17 (ribosomal protein S17)
- EIF4B (eukaryotic translation initiation factor 4B)
- RPS21 (ribosomal protein S21)
- RPL28 (ribosomal protein L28)
- SLC5A3 (solute carrier family 5 member 3)
- LGALS3 (galectin 3)
- RPL23 (ribosomal protein L23)
- GRB10 (growth factor receptor bound protein 10)
- SMYD3 (SET and MYND domain containing 3)
- EIF4A2 (eukaryotic translation initiation factor 4A2)
- TAF15 (TATA-box binding protein associated factor 15)
- NALF1 (NALCN channel auxiliary factor 1)
- KPNB1 (karyopherin subunit beta 1)
- TPM4 (tropomyosin 4)
- EMP1 (epithelial membrane protein 1)
- GTF2IRD1 (GTF2I repeat domain containing 1)
- RPL26 (ribosomal protein L26)
- PARD3B (par-3 family cell polarity regulator beta)
- COBL (cordon-bleu WH2 repeat protein)
